# Liver Hbv Associated Fibrosis GSE95424 1

Organism: Mus musculus
Source: Enrichr library RNAseq Automatic GEO Signatures Mouse
Set type: genes differentially expressed between conditions of a GEO RNA-seq study

Up-regulated or higher (250):
1700067K01Rik 4930563M21Rik 4932414N04Rik A4gnt A930033H14Rik AC152063.15 Adam33 Ager Aifm3 Aldob Alpl Amy1 Angptl3 Angptl6 Anks3 Apba3 Apoa4 Apold1 Ar Arhgef1 Arl4d Arrdc2 Asic3 Astn2 Atp1a2
Atp2b2 Barx2 BC021614 BC024139 Birc5 Bmyc Cabp2 Ccbe1 Ccdc57 Ccdc62 Ccl21f Cd3d Cd59b Cd63 Celsr1 Ces1b Cfap53 Clasrp Cnga1 Cngb1 Col16a1 Col27a1 Coq10a Cpsf4l Cuedc1
Cyp2a22 Cyp2a5 Cyp2d11 Cyp46a1 Des Dgat1 Dkk3 Dmtf1l Dsg1b E030018B13Rik E4f1 Ecm1 Elovl6 Eno3 Eva1b Eva1c Ext1 Extl1 Fahd2a Fam163b Fat3 Ffar2 Fgf21 Fgfrl1 Fn3k
Gab3 Galnt17 Ggnbp1 Glb1l Glb1l2 Gm10240 GM10478 Gm11410 Gm12366 Gm13321 Gm13340 Gm13370 Gm14036 Gm14542 Gm14667 Gm15185 Gm15644 Gm15666 Gm15720 Gm15744 Gm16223 Gm17906 Gm17907 Gm18635 Gm19040
Gm2735 Gm28877 Gm29427 Gm38356 Gm42814 Gm44431 Gm4491 Gm4962 Gm6058 Gm6345 Gm7019 Gm8482 Gm8643 Gnrh1 Gpi1 Gpr165 Grik5 H1f3 H1f4 H4c2 H4c3 H4c4 Hcn3 Hgfac Hmg20b
Hmgn3 Hoxb5 Hsf4 Hyi Iglc1 Insyn2b Iqank1 Itga2b Josd1-ps Kcnab3 Kcnb1 Khk Kif24 Kif5a Kri1 Lef1 Lingo4 Lpin1 Lrrc15 Lrrc4b Lrrc51 Ly6d Man2b1 Gckr Mfap4
Mmp23 Ms4a4b Mthfd2 Nat8f6 Niban2 Nkx2-1 Npff Npr2 Nr1i3 Obp2a Odad4 Olig1 Opcml Otud6a Pax5 Pbx4 Pcdh11x Pcdhga6 Pcgf1 Pcgf2 Pdlim7 Per1 Per3 Pgd Pisd
Pisd-ps1 Pklr Plcxd1 Ppfia2 Ppp1r3g Prame62 Prkag3 Psat1 Rec8 Riiad1 RP23-193M8.3 RP23-41B18.5 Rpia Rpl23a-ps2 Rrm2 Rufy4 Runx2 Sart1 Sbk1 Sbsn Sema5b Sftpa1 Shc4 Shfl Slc17a4
Slc17a8 Slc26a10 Slc2a13 Slc2a4 Slc34a2 Slc37a4 Smoc1 Sp100 Sp140l2 Spata2l St6galnac4 St6galnac5 St8sia4 Synm Tbc1d17 Tbcel Tcim Tenm2 Tfap2a Tha1 Thrsp Tkfc Tkt Tle2 Tm6sf2
Tmc6 Tmem163 Tmem191 Tmie Tnnt2 Tnxb Trim7 Trim80 Tsku Ttc23 Usp2 Vegfd Vnn3 Wfdc2 Xrcc2 Yjefn3 Zbtb47 Zc3h6 Zfas1 Zfp979 Zfp987 Zfp991 Zfp992 Zfp993 Zim1

Down-regulated or lower (250):
6030458C11Rik, Abca1, Ablim1, Abtb2, Acsl4, Acy3, Adar, Agxt, Aldh9a1, Amdhd1, Ankrd13c, Aox3, Ap1s2, Apol9a, Apol9b, Arnt, Asb13, Ate1, Atg14, Atp11a, Atp8b1, Atxn1, B3galt1, Bahcc1, BC089597,
Bcl2l14, Bid, Bmal1, Bpnt2, Btg3, C8a, Cbfb, Cbs, Ccdc43, Ccl9, Cdc40, Cdh1, Cdkn2c, Cep350, Chm, Chordc1, Cldn1, Clock, Clpx, Cluh, Cmtm6, Commd8, Cpeb4, Cpne3, Cps1,
Cpt1a, Crem, Crot, Ctsc, Cyp2c70, Cyp3a13, D630039A03Rik, Dbt, Ddhd1, Ddi2, Ddx3x, Decr2, Def8, Dhrs9, Dhx29, Dnajc12, Dnm1l, Dnttip2, Dpy19l3, Dpy19l4, Dynlt3, E2f8, Elovl2, Enho, Enpp4,
Epha2, Erlin1, Ermp1, Esr1, Etnk1, Fbxo3, Fem1c, Fermt2, Fndc3b, Foxa2, Fpgt, Gale, Gbp6, Gcc2, Gimap9, Gimd1, Gk, Gls2, GM20390, Gm379, Gm8893, Grpel2, Gsap, Gvin2, Gzf1,
H2bc21, Hal, Hc, Helz2, Hmgcs1, Cpd, Hp1bp3, Hs3st6, Hsd17b7, Hspa4l, Hunk, Hykk, Id2, Idi1, Ifi47, Igtp, Iigp1, Il1r1, Irf5, Irf6, Irf9, Irgm2, Ivd, Kcnt2, Mpp1,
Larp4, Lemd3, Lifr, Lig3, Lss, Pcm1, Mbnl2, Med13, Meiob, Mib1, Mpeg1, Mrnip, Mtpn, Mx2, Nab1, Nedd1, Nlrp12, Nodal, Nostrin, Nrep, Nsd2, Nudt2, Nudt7, Oasl1, Pals1,
Pank3, Papss2, Pard6b, Parp14, Parp9, Pdcd4, Pde12, Pds5a, Pdzd8, Pgap2, Pik3c2a, Plcxd2, Plxnb1, Pnp, Poglut1, Ppa1, Ppm1k, Ppp4r4, Pramel12, Prg4, Prox1, Prr14l, Ptcd3, Ptma, Ptpn3,
Ptprj, Pum1, Pum2, Rab11fip4, Rab6a, Rad54b, Rai14, Rapgef4, Retreg1, Rhot1, Rigi, Rnase4, Rnd1, Rnf125, Rnf213, Rpe, Rpgrip1l, Rprd1b, S1pr5, Sec16b, Secisbp2l, Selenbp2, Septin2, Septin7, Serpina7,
Sh3bp2, Shtn1, Slc10a2, Slc13a5, Slc23a2, Slc3a1, Slc41a2, Smarca5, Socs3, Sp1, Sqle, Srd5a2, Stat3, Steap4, Tab2, Taf2, Tbl1x, Tgif1, Thrb, Tifa, Tlcd2, Tle4, Tlr4, Tmem125, Tnfaip2,
Trappc11, Trappc2b, Trim30d, Trim59, Trmt5, Tstd1, Ttc39c, Tut7, Ugcg, Ugt2b38, Uroc1, Usp1, Vamp7, Vcpip1, Zbp1, Zc3h12d, Zc3h15, Zc3hav1, Zdhhc13, Zfp148, Zfp275, Zfp322a, Zfp810, Zfr, Zhx1

Study: GSE95424
